# CPC014 HEPG2 6H-hy-11001-10.0

Organism: Homo sapiens
Source: Enrichr library LINCS L1000 Chem Pert
Set type: genes differentially expressed after treatment with a drug or compound
Resource: https://clue.io/

Up-regulated or higher (95):
- GPALPP1 (GPALPP motifs containing 1)
- TFDP2 (transcription factor Dp-2)
- IGHM (immunoglobulin heavy constant mu)
- CYP2E1 (cytochrome P450 family 2 subfamily E member 1)
- ASB4 (ankyrin repeat and SOCS box containing 4)
- NR3C1 (nuclear receptor subfamily 3 group C member 1)
- ADCK2 (aarF domain containing kinase 2)
- PVALB (parvalbumin)
- ALMS1 (ALMS1 centrosome and basal body associated protein)
- IGFBP6 (insulin like growth factor binding protein 6)
- COMMD8 (COMM domain containing 8)
- ITGA8 (integrin subunit alpha 8)
- PTPRC (protein tyrosine phosphatase receptor type C)
- IL16 (interleukin 16)
- CDKN1B (cyclin dependent kinase inhibitor 1B)
- MAP4K5 (mitogen-activated protein kinase kinase kinase kinase 5)
- ZNF83 (zinc finger protein 83)
- ATP2A3 (ATPase sarcoplasmic/endoplasmic reticulum Ca2+ transporting 3)
- AGER (advanced glycosylation end-product specific receptor)
- BAHCC1 (BAH domain and coiled-coil containing 1)
- KIF18B (kinesin family member 18B)
- CDC14B (cell division cycle 14B)
- EI24 (EI24 autophagy associated transmembrane protein)
- BBIP1 (BBSome interacting protein 1)
- ADRA1A (adrenoceptor alpha 1A)
- JUN (Jun proto-oncogene, AP-1 transcription factor subunit)
- EVI5 (ecotropic viral integration site 5)
- MYO1F (myosin IF)
- ENPP1 (ectonucleotide pyrophosphatase/phosphodiesterase 1)
- OAS2 (2'-5'-oligoadenylate synthetase 2)
- TG (thyroglobulin)
- PDZK1 (PDZ domain containing 1)
- HIC2 (HIC ZBTB transcriptional repressor 2)
- CMAS (cytidine monophosphate N-acetylneuraminic acid synthetase)
- NEU2 (neuraminidase 2)
- KNL1 (kinetochore scaffold 1)
- CDC42EP1 (CDC42 effector protein 1)
- ALPK1 (alpha kinase 1)
- ATP6V0B (ATPase H+ transporting V0 subunit b)
- RAB3GAP2 (RAB3 GTPase activating non-catalytic protein subunit 2)
- KDM4A (lysine demethylase 4A)
- MLNR (motilin receptor)
- IGF1R (insulin like growth factor 1 receptor)
- ARHGAP28 (Rho GTPase activating protein 28)
- INF2 (inverted formin 2)
- KRT16 (keratin 16)
- TBC1D1 (TBC1 domain family member 1)
- ITGAE (integrin subunit alpha E)
- ITGB4 (integrin subunit beta 4)
- ZNF821 (zinc finger protein 821)
- IMPG1 (interphotoreceptor matrix proteoglycan 1)
- TMEM62 (transmembrane protein 62)
- HNRNPA3 (heterogeneous nuclear ribonucleoprotein A3)
- DCAF11 (DDB1 and CUL4 associated factor 11)
- KDM3A (lysine demethylase 3A)
- VIPAS39 (VPS33B interacting protein, apical-basolateral polarity regulator, spe-39 homolog)
- FKBP1A (FKBP prolyl isomerase 1A)
- IQGAP1 (IQ motif containing GTPase activating protein 1)
- OR10J1 (olfactory receptor family 10 subfamily J member 1)
- TNFAIP8 (TNF alpha induced protein 8)
- PVR (PVR cell adhesion molecule)
- GUF1 (GTP binding elongation factor GUF1)
- LIMCH1 (LIM and calponin homology domains 1)
- ITGB5 (integrin subunit beta 5)
- MBNL1 (muscleblind like splicing regulator 1)
- HLA-DRA (major histocompatibility complex, class II, DR alpha)
- ABI2 (abl interactor 2)
- MPP3 (MAGUK p55 scaffold protein 3)
- PNOC (prepronociceptin)
- WWOX (WW domain containing oxidoreductase)
- CACNB2 (calcium voltage-gated channel auxiliary subunit beta 2)
- PPP1R9A (protein phosphatase 1 regulatory subunit 9A)
- MAPRE3 (microtubule associated protein RP/EB family member 3)
- ATXN10 (ataxin 10)
- MAB21L1 (mab-21 like 1)
- KLHL22 (kelch like family member 22)
- TOX4 (TOX high mobility group box family member 4)
- TGM2 (transglutaminase 2)
- CPNE6 (copine 6)
- HTR5A (5-hydroxytryptamine receptor 5A)
- FBXO11 (F-box protein 11)
- PRL (prolactin)
- GZMK (granzyme K)
- NRG1 (neuregulin 1)
- NOX1 (NADPH oxidase 1)
- NAP1L1 (nucleosome assembly protein 1 like 1)
- SDHB (succinate dehydrogenase complex iron sulfur subunit B)
- CLTA (clathrin light chain A)
- HSPG2 (heparan sulfate proteoglycan 2)
- PPP2R5D (protein phosphatase 2 regulatory subunit B'delta)
- DMAC2 (distal membrane arm assembly component 2)
- DDB2 (damage specific DNA binding protein 2)
- LOX (lysyl oxidase)
- KRT4 (keratin 4)
- NR2E3 (nuclear receptor subfamily 2 group E member 3)

Down-regulated or lower (97):
- ABCC6 (ATP binding cassette subfamily C member 6)
- ACAP1 (ArfGAP with coiled-coil, ankyrin repeat and PH domains 1)
- ADM (adrenomedullin)
- AGK (acylglycerol kinase)
- AMELX (amelogenin X-linked)
- AP3S2 (adaptor related protein complex 3 subunit sigma 2)
- APEH (acylaminoacyl-peptide hydrolase)
- AQP4 (aquaporin 4)
- ARHGAP25 (Rho GTPase activating protein 25)
- ARL4D (ARF like GTPase 4D)
- ARPC2 (actin related protein 2/3 complex subunit 2)
- ASB1 (ankyrin repeat and SOCS box containing 1)
- ATG9A (autophagy related 9A)
- ATP2C1 (ATPase secretory pathway Ca2+ transporting 1)
- ATP6V1D (ATPase H+ transporting V1 subunit D)
- ATP8B4 (ATPase phospholipid transporting 8B4 (putative))
- BABAM2 (BRISC and BRCA1 A complex member 2)
- BACH1 (BTB domain and CNC homolog 1)
- CACNB1 (calcium voltage-gated channel auxiliary subunit beta 1)
- CCDC33 (coiled-coil domain containing 33)
- CCDC40 (coiled-coil domain 40 molecular ruler complex subunit)
- CDC25B (cell division cycle 25B)
- CDK5R1 (cyclin dependent kinase 5 regulatory subunit 1)
- CENPC (centromere protein C)
- CHD7 (chromodomain helicase DNA binding protein 7)
- CHI3L1 (chitinase 3 like 1)
- CHIC2 (cysteine rich hydrophobic domain 2)
- CHPF2 (chondroitin polymerizing factor 2)
- CISD1 (CDGSH iron sulfur domain 1)
- COL4A6 (collagen type IV alpha 6 chain)
- COL6A1 (collagen type VI alpha 1 chain)
- COL9A2 (collagen type IX alpha 2 chain)
- COPZ2 (coat protein complex I subunit zeta 2)
- CORO1A (coronin 1A)
- CSRP1 (cysteine and glycine rich protein 1)
- CTRL (chymotrypsin like)
- CUL4B (cullin 4B)
- DAXX (death domain associated protein)
- DDR2 (discoidin domain receptor tyrosine kinase 2)
- DENR (density regulated re-initiation and release factor)
- DGKZ (diacylglycerol kinase zeta)
- DIP2A (DIP2 acetate--CoA ligase A)
- DLAT (dihydrolipoamide S-acetyltransferase)
- DMAC2L (distal membrane arm assembly component 2 like)
- DNAAF2 (dynein axonemal assembly factor 2)
- DNAJB5 (DnaJ heat shock protein family (Hsp40) member B5)
- DNM1 (dynamin 1)
- DPP3 (dipeptidyl peptidase 3)
- EDNRB (endothelin receptor type B)
- EGFR (epidermal growth factor receptor)
- EHD2 (EH domain containing 2)
- EML3 (EMAP like 3)
- FERMT2 (FERM domain containing kindlin 2)
- FMO2 (flavin containing dimethylaniline monoxygenase 2)
- GAA (alpha glucosidase)
- GABRA4 (gamma-aminobutyric acid type A receptor subunit alpha4)
- GABRR2 (gamma-aminobutyric acid type A receptor subunit rho2)
- GTF3C5 (general transcription factor IIIC subunit 5)
- HDGFL3 (HDGF like 3)
- HESX1 (HESX homeobox 1)
- HLA-C (major histocompatibility complex, class I, C)
- HROB (homologous recombination factor with OB-fold)
- HSPH1 (heat shock protein family H (Hsp110) member 1)
- ICAM3 (intercellular adhesion molecule 3)
- IL1B (interleukin 1 beta)
- IQGAP1 (IQ motif containing GTPase activating protein 1)
- JADE2 (jade family PHD finger 2)
- KIF14 (kinesin family member 14)
- KRT10 (keratin 10)
- LRP10 (LDL receptor related protein 10)
- MAP2K5 (mitogen-activated protein kinase kinase 5)
- MBOAT7 (membrane bound acylglycerophosphatidylinositol O-acyltransferase MBOAT7)
- MMP1 (matrix metallopeptidase 1)
- NUP93 (nucleoporin 93)
- OSGIN1 (oxidative stress induced growth inhibitor 1)
- PCBP2 (poly(rC) binding protein 2)
- PLXNA1 (plexin A1)
- POU5F1P4 (POU class 5 homeobox 1 pseudogene 4)
- PPP1R17 (protein phosphatase 1 regulatory subunit 17)
- PSME2 (proteasome activator subunit 2)
- PTK2B (protein tyrosine kinase 2 beta)
- PUM2 (pumilio RNA binding family member 2)
- RGS5 (regulator of G protein signaling 5)
- RNH1 (ribonuclease/angiogenin inhibitor 1)
- RPL18 (ribosomal protein L18)
- RPN1 (ribophorin I)
- SATB1 (SATB homeobox 1)
- SFN (stratifin)
- SLC30A3 (solute carrier family 30 member 3)
- SPAG7 (sperm associated antigen 7)
- STAT1 (signal transducer and activator of transcription 1)
- STAT5B (signal transducer and activator of transcription 5B)
- TFDP1 (transcription factor Dp-1)
- TMEM267 (transmembrane protein 267)
- TOP2A (DNA topoisomerase II alpha)
- TRAK2 (trafficking kinesin protein 2)
- ZBTB3 (zinc finger and BTB domain containing 3)
